Organism: Homo sapiens
Source: Enrichr library LINCS L1000 Chem Pert
Set type: genes differentially expressed after treatment with a drug or compound
Resource: https://clue.io/

Up-regulated or higher (71):
ABCD3 ADH5 ANK2 ARHGDIA ATP6V0C AURKA BCAP29 C1orf56 C2orf68 C6orf62 CACNB2 CALHM2 CAPRIN1 CASP8 CBLB CD7 CEP104 CEP85 CLCN4 CLCNKB CLPP DENR DTNA EDA FASTKD1
FEZ2 FMO5 FN1 FUBP1 GLP2R GNL3L GUF1 H4C4 HAVCR1 HECA HSPA13 HSPH1 IFNA2 IGHM IPO9 IQCC ITGB6 ITIH3 JPT2 KCNK15 KHDRBS1 MELK MOCS2 MVB12B NARS1
NFKBIA PATZ1 PCMT1 PID1 PKP3 PODNL1 PRKCI PTK2B RAD50 RHOV SLC27A3 SMYD3 TAPBPL UMPS WASHC3 WWC2 XK ZNF586 ZNF93 ZRSR2 ZW10

Down-regulated or lower (67):
- ABCF3 (ATP binding cassette subfamily F member 3)
- AKAP13 (A-kinase anchoring protein 13)
- ALCAM (activated leukocyte cell adhesion molecule)
- ALDH9A1 (aldehyde dehydrogenase 9 family member A1)
- ALDOA (aldolase, fructose-bisphosphate A)
- ALOX5AP (arachidonate 5-lipoxygenase activating protein)
- ANKRA2 (ankyrin repeat family A member 2)
- AP1M2 (adaptor related protein complex 1 subunit mu 2)
- APMAP (adipocyte plasma membrane associated protein)
- APOC4 (apolipoprotein C4)
- APOD (apolipoprotein D)
- ARAP2 (ArfGAP with RhoGAP domain, ankyrin repeat and PH domain 2)
- ASGR2 (asialoglycoprotein receptor 2)
- ASH1L (ASH1 like histone lysine methyltransferase)
- ATP2B2 (ATPase plasma membrane Ca2+ transporting 2)
- B4GALT7 (beta-1,4-galactosyltransferase 7)
- BBIP1 (BBSome interacting protein 1)
- BOLA1 (bolA family member 1)
- BPESC1 (blepharophimosis, epicanthus inversus and ptosis candidate 1)
- BRCA2 (BRCA2 DNA repair associated)
- BTC (betacellulin)
- CALCRL (calcitonin receptor like receptor)
- CAMK2A (calcium/calmodulin dependent protein kinase II alpha)
- CCDC33 (coiled-coil domain containing 33)
- CDC14B (cell division cycle 14B)
- CDKN2A (cyclin dependent kinase inhibitor 2A)
- CHD3 (chromodomain helicase DNA binding protein 3)
- CLEC1B (C-type lectin domain family 1 member B)
- CLINT1 (clathrin interactor 1)
- COLGALT2 (collagen beta(1-O)galactosyltransferase 2)
- COPS8 (COP9 signalosome subunit 8)
- CYP3A43 (cytochrome P450 family 3 subfamily A member 43)
- DCAF11 (DDB1 and CUL4 associated factor 11)
- DCP1A (decapping mRNA 1A)
- DCPS (decapping enzyme, scavenger)
- DHRS9 (dehydrogenase/reductase 9)
- DNASE1L1 (deoxyribonuclease 1 like 1)
- DSP (desmoplakin)
- EBAG9 (estrogen receptor binding site associated antigen 9)
- ELK1 (ETS transcription factor ELK1)
- ELK4 (ETS transcription factor ELK4)
- ENPP1 (ectonucleotide pyrophosphatase/phosphodiesterase 1)
- ESS2 (ess-2 spliceosome associated protein)
- FFAR2 (free fatty acid receptor 2)
- GATA3 (GATA binding protein 3)
- GYPB (glycophorin B (MNS blood group))
- HCG4 (HLA complex group 4)
- HLA-DRA (major histocompatibility complex, class II, DR alpha)
- HNF4A (hepatocyte nuclear factor 4 alpha)
- KCNA6 (potassium voltage-gated channel subfamily A member 6)
- LARP1 (La ribonucleoprotein 1, translational regulator)
- LHX2 (LIM homeobox 2)
- LPGAT1 (lysophosphatidylglycerol acyltransferase 1)
- LST1 (leukocyte specific transcript 1)
- NUDT7 (nudix hydrolase 7)
- PLEKHH3 (pleckstrin homology, MyTH4 and FERM domain containing H3)
- PPID (peptidylprolyl isomerase D)
- PSMD2 (proteasome 26S subunit ubiquitin receptor, non-ATPase 2)
- PSME2 (proteasome activator subunit 2)
- RAB11FIP2 (RAB11 family interacting protein 2)
- RAB27A (RAB27A, member RAS oncogene family)
- RFX5 (regulatory factor X5)
- RIPOR1 (RHO family interacting cell polarization regulator 1)
- RXYLT1 (ribitol xylosyltransferase 1)
- TLCD3A (TLC domain containing 3A)
- TMEM109 (transmembrane protein 109)
- TMEM230 (transmembrane protein 230)

Set: CPC006 NCIH1694 6H-7b-cis-10.0
